Organism: Homo sapiens
Source: Harmonizome dataset Tahoe Therapeutics Tahoe 100M Perturbation Atlas
Set type: drug perturbation
Association: gene-drug perturbation associations by differential expression of gene following drug perturbation
Measurement: gene expression by RNA-seq

Increased expression (100):
- DTNA (dystrobrevin alpha)
- PABPC1 (poly(A) binding protein cytoplasmic 1)
- AKAP12 (A-kinase anchoring protein 12)
- EFNA5 (ephrin A5)
- ERRFI1 (ERBB receptor feedback inhibitor 1)
- EXT1 (exostosin glycosyltransferase 1)
- PLOD2 (procollagen-lysine,2-oxoglutarate 5-dioxygenase 2)
- NUP58 (nucleoporin 58)
- RUNX1 (RUNX family transcription factor 1)
- MMP12 (matrix metallopeptidase 12)
- MSN (moesin)
- DST (dystonin)
- JMJD1C (jumonji domain containing 1C)
- CALD1 (caldesmon 1)
- SAMD4A (sterile alpha motif domain containing 4A)
- ADAM9 (ADAM metallopeptidase domain 9)
- EEF1A1 (eukaryotic translation elongation factor 1 alpha 1)
- HDAC9 (histone deacetylase 9)
- MCL1 (MCL1 apoptosis regulator, BCL2 family member)
- ABL2 (ABL proto-oncogene 2, non-receptor tyrosine kinase)
- PBX3 (PBX homeobox 3)
- MYO10 (myosin X)
- TEAD1 (TEA domain transcription factor 1)
- GLS2 (glutaminase 2)
- UBR5 (ubiquitin protein ligase E3 component n-recognin 5)
- P4HA1 (prolyl 4-hydroxylase subunit alpha 1)
- MYH9 (myosin heavy chain 9)
- USP34 (ubiquitin specific peptidase 34)
- MED13L (mediator complex subunit 13L)
- TLE4 (TLE family member 4, transcriptional corepressor)
- PICALM (phosphatidylinositol binding clathrin assembly protein)
- SIPA1L3 (signal induced proliferation associated 1 like 3)
- FRMD6 (FERM domain containing 6)
- SPAG9 (sperm associated antigen 9)
- EPB41L2 (erythrocyte membrane protein band 4.1 like 2)
- HNRNPA1 (heterogeneous nuclear ribonucleoprotein A1)
- EIF1 (eukaryotic translation initiation factor 1)
- ATP13A3 (ATPase 13A3)
- VIM (vimentin)
- CD109 (CD109 molecule)
- PPP3CA (protein phosphatase 3 catalytic subunit alpha)
- NF1 (neurofibromin 1)
- WDR43 (WD repeat domain 43)
- ADAMTS6 (ADAM metallopeptidase with thrombospondin type 1 motif 6)
- KTN1 (kinectin 1)
- SETD5 (SET domain containing 5)
- EEF2 (eukaryotic translation elongation factor 2)
- KMT2C (lysine methyltransferase 2C)
- MAP3K20 (mitogen-activated protein kinase kinase kinase 20)
- SRRM2 (serine/arginine repetitive matrix 2)
- MACF1 (microtubule actin crosslinking factor 1)
- CD163L1 (CD163 molecule like 1)
- IGF2BP2 (insulin like growth factor 2 mRNA binding protein 2)
- BRD2 (bromodomain containing 2)
- PRKCE (protein kinase C epsilon)
- PRKG1 (protein kinase cGMP-dependent 1)
- LDHA (lactate dehydrogenase A)
- BIRC6 (baculoviral IAP repeat containing 6)
- PRRC2C (proline rich coiled-coil 2C)
- PSME4 (proteasome activator subunit 4)
- YES1 (YES proto-oncogene 1, Src family tyrosine kinase)
- UBA6 (ubiquitin like modifier activating enzyme 6)
- PPP1R12A (protein phosphatase 1 regulatory subunit 12A)
- ERBIN (erbb2 interacting protein)
- GPC6 (glypican 6)
- TRIO (trio Rho guanine nucleotide exchange factor)
- GAPDH (glyceraldehyde-3-phosphate dehydrogenase)
- KDM2A (lysine demethylase 2A)
- ASPH (aspartate beta-hydroxylase)
- YEATS2 (YEATS domain containing 2)
- HIVEP2 (HIVEP zinc finger 2)
- UAP1 (UDP-N-acetylglucosamine pyrophosphorylase 1)
- LUC7L3 (LUC7 like 3 pre-mRNA splicing factor)
- RB1CC1 (RB1 inducible coiled-coil 1)
- PTK2 (protein tyrosine kinase 2)
- PTPRG (protein tyrosine phosphatase receptor type G)
- AKT3 (AKT serine/threonine kinase 3)
- CRIM1 (cysteine rich transmembrane BMP regulator 1)
- ENKUR (enkurin, TRPC channel interacting protein)
- SMAP1 (small ArfGAP 1)
- WAC (WW domain containing adaptor with coiled-coil)
- ITGB1 (integrin subunit beta 1)
- APLP2 (amyloid beta precursor like protein 2)
- RAB6A (RAB6A, member RAS oncogene family)
- ZFAND3 (zinc finger AN1-type containing 3)
- JARID2 (jumonji and AT-rich interaction domain containing 2)
- DYNC1H1 (dynein cytoplasmic 1 heavy chain 1)
- SLC8A1 (solute carrier family 8 member A1)
- SMURF2 (SMAD specific E3 ubiquitin protein ligase 2)
- NEDD4L (NEDD4 like E3 ubiquitin protein ligase)
- NBAS (NBAS subunit of NRZ tethering complex)
- ELL2 (elongation factor for RNA polymerase II 2)
- PPFIBP1 (PPFIB scaffold protein 1)
- PPP1R15A (protein phosphatase 1 regulatory subunit 15A)
- SLC2A3 (solute carrier family 2 member 3)
- ANO6 (anoctamin 6)
- RBM39 (RNA binding motif protein 39)
- NAP1L1 (nucleosome assembly protein 1 like 1)
- KDM3A (lysine demethylase 3A)
- IGF2BP3 (insulin like growth factor 2 mRNA binding protein 3)

Decreased expression (100):
HSPA5, FTL, TPT1, TMSB10, PTMA, AHNAK, RPL35A, HSP90AA1, RPS24, HSP90B1, HMGB1, RPLP1, IER3, RPL12, RPS8, RPL38, RPL34, RPL4, ERO1A, CAVIN1, RPL23, STAT1, HSP90AB1, RPL6, DEK,
CCND1, TPM4, RPL8, ARL6IP1, SSR3, DPYD, GNAS, YWHAB, RPS19, HSPH1, CDH13, HMGA1, RPLP0, TUBB, CD55, TMEM123, RIGI, PARP14, RPL26, RPS16, NRP2, SCD, RPLP2, MARCKS, IFIH1,
RPL32, PDE4D, NTNG2, PTP4A2, HSPB1, POTEF, SRP14, UBB, YBX1, CENPF, TKT, NUCKS1, CCT6A, PCDH11X, ASPM, HDLBP, SQSTM1, CANX, IFRD1, EEF1D, TUBB6, RRBP1, IFIT2, IFIT3, RFX8,
RPL27, H1-0, S100A6, NFE2L2, CALM2, PDIA4, RPS27A, OR51B5, PDIA3, HLA-E, RPS11, SCLT1, ITGA6, ATP5F1E, FTH1, ARFGEF2, HLA-B, HMGB2, GARS1, TEX14, RPS4X, VCL, SAMD3, ATP1B1, UQCRB

Gene list: Atazanavir (sulfate)_LOX-IMVI
Atazanavir (sulfate) perturbation in LOX-IMVI cell line (Tahoe Therapeutics)
